formaldehyde 712 rat GSE7002 sample 3537
Rattus norvegicus, Enrichr library Drug Perturbations from GEO

Study: GSE7002
Set type: genes differentially expressed after treatment with a drug or compound
Resource: http://www.ncbi.nlm.nih.gov/geo/

Up-regulated or higher (228):
Actn3, Adamts5, Adamts9, Adcy3, Adgrl1, Ahsp, Alas2, Aldh1a3, Alox12, Alox15, Ambn, Amelx, Antxr1, Apobec1, Apod, Arnt2, Ass1, Atf5, Atp2a1, Bcl2a1, Bend5, Brsk1, Calb1, Calhm6, Cartpt,
Casp1, Ccl3, Ccrl2, Cd3d, Cd5, Cd52, Cd69, Cdh15, Chrna9, Chst8, Clca2, Clca4, Clca4l, Clcnkb, Clmp, Cmah, Cnga2, Cnga4, Cpeb1, Crispld2, Crym, Csf3r, Ctnna2, Cwh43, Cxcl10,
Cxcl13, Cyp2b21, Cyp3a9, Dact1, Dcdc2a, Dclk3, Dlx1, Dscam, Dspp, Duox2, Dzip1, Elavl4, Emx1, Enpp2, F2r, Fa2h, Fam171b, Fndc1, Frem2, Fsd1, G0s2, Gnao1, Gng13, Gp2, Gpr158,
Gpr162, Hbq1, Hmx1, Hpgds, Hs3st5, Hsd11b2, Htr5a, Ifit3, Igf1, Igsf10, Il1b, Il1r2, Inpp4a, Itgal, Itih2, Jph3, Kcnh4, Kcnk10, Kcns3, Kdsr, Khdrbs3, Klhl5, Lat, Lgals7, Lilrb4,
Ano2, LOC100910973, Hba-a3, LOC290071, Serpina3l, LOC501038, Susd6, LOC678910, LOC683751, Hbb-bt, Saal1, Lpo, Lrrc17, Lrrn1, Lrrn2, Ly6al, Ly6c, Ly96, Lypd8, Mast1, Mb, Mcpt8, Mcpt8l2, Mcpt9, Mfrp,
Mgat5b, Coxfa4l3, Mmel1, Mmp16, Mmp7, Morn4, Moxd1, Mslnl, Mtmr7, Muc13, Muc4, Myl1, Myl11, Napb, Ncf4, Ndrg4, Nell2, Nfe2, Nts, Nxnl2, Ocm, Olfm1, Olr1271, Or8g23, Or10g1b,
Or1n1, Paqr9, Pcdh17, Pcdha2, Pcp4l1, Pde6h, Penk, Pgam2, Pla2r1, Plac8, Plek, Plet1, Plod2, Pou2af1, Ppargc1b, Ppp2r2a, Prf1, Prss32, Rab33a, Rac2, Reep1, Reg3g, Urah, C9orf72, C8h11orf97,
Ripply3, RT1-CE12, Rtn4rl1, Rufy3, Rundc3b, S100a9, Samhd1, Scn3a, Scn3b, Scn9a, Serpinb12, Shisa3, Sit1, Skap1, Slc16a6, Slc24a2, Slc28a3, Slc35d1, Slc39a4, Slc45a1, Smim24, Sptbn4, Srpx, Stat4, Stmn4,
Sult4a1, Syt1, Syt10, Taar1, Tafa4, Tbc1d10c, Tcf7, Tex15, Thbs4, Timeless, Tlcd5, Tlr2, Tmcc2, Tmem132c, Tmem171, Tmem178b, Tnmd, Tnn, Tnnc2, Tcrb, Tubb2b, Ubd, Ugt2a1, Unc13c, Upp1,
Vwa3b, Zbp1, Zcchc18

Down-regulated or lower (372):
Srpra, Ecrg4, Mmrn1, Slurp2, Plxdc2, Pip, Cnfn, Cth, Sult2b1, Phlda1, Col8a1, Ca6, Itprid2, Fbp1, Krt17, Bivm, Afap1l2, Serpinb10, St3gal4, Krt78, Igfbp3, LOC102554630, Pdk4, Scd, Ganab,
Sprr1a, Atp1a2, Syvn1, Vom2r45, Kcnn4, Ndufaf1, Asns, LOC100361900, Clec3b, Rbp1, Pkp1, Slc39a2, Sod3, Krt6c, Lrrc8e, Gstm7, Gnai1, LOC683399, Bpifb6, Atp8b1, Slc31a2, Lrrn3, Srm, Cgnl1, Tcn2,
Lmcd1, Vom2r40, Pitx1, Fabp4, Ly6g6c, Cldn10, Ssr3, Slc22a2, Ddit4, Id2, Lce3fl1, Gng2, Csn3, Cryab, Elf5, Trim29, Adtrp, Krt10, Mup5, Svip, Otx1, Asgr1, Nfil3, Aox4, Ephb6,
Lrp5, Phgdh, Filip1l, Dmkn, Clec3a, Csap1, Tpd52l1, Serpinb3a, Rdh12, Pik3c2g, Fgr, Col10a1, F5, Fabp5, Clec14a, Sfrp5, Fxyd2, Klk10, Cd1d1, Col2a1, Ddah1, Plcb4, Gjb2, Tsc22d3, Agt,
Or7a38c, Ppp1r1b, Rbp7, Ttyh1, Obp3, Zcchc8, Rap2b, Lcmt2, Acyp2, A2m, Slc22a3, Pim3, Fam110c, Hyi, Slc34a2, Frrs1, Dbi, Lgalsl, B3gat3, Sdr16c5, Abhd5, Atp2a3, Bmyc, Rasl11b, Gpha2,
Klk8, Ssr4, Cxcl1, Dhtkd1, Inhca, Crct1, Loricrin, Six3, Edn2, Pinlyp, Snorc, Echdc2, C18h5orf46, Coxfa4l2, Pbsn, Gjb1, Ccn2, Obp2b, Gprc5a, Barx1, Sval2, Col9a3, Fabp7, Klf6, Marchf3,
Lrrc26, Mbip, Cdkn1a, Kank1, Wfdc18, Cyp2e1, Asprv1, Pfn1, Calr, Cnmd, Rd3l, Dmbt1, Timp3, Col9a1, Mt4, Ndrg2, Avp, Lpal2, Npw, Aloxe3, Cdyl, Defb4, Fam25a, Foxe1, Art3,
S100a1, Tfap2b, Mcam, Exoc3l2, Krt24, Tcfl5, Tp53inp1, Tnfsf13, Bckdk, Ednrb, Aspa, Jchain, Smim5, Ptgds, Prkd1, Nr4a2, Stxbp6, LOC100361349, Ier5l, Slc17a5, S100a7a, Dusp1, Nrn1, Ecm1, Ucma,
Igsf5, Folr1, Cmtm5, Slc5a11, Tgm5, Clic4, Lypd3, Bhlha15, Rnf223, Sytl3, Serpinb2, Scgb2a1, Palmd, Mal, Adhfe1, LOC100363606, A2ml1, Gdpd3, LOC100359980, Elapor1, Calml3, Eif4ebp1, Aass, Mansc1, Kcne1,
Krt1, Taf15, Slc37a2, Them5, Ereg, Rab38, Nucb2, Drg1, Chdh, Rnf39, Dusp10, Rab26, Rasl12, Rgr, RGD1564318, Mcfd2, Os9, Dpp4, Decr1, Tgm1, Smco4, Krt23, Pycr3, Spink5, Nipsnap2,
Krt12, Morc4, Vsig10l, Adra2a, Fbp2, Stfa3, Tcim, Mmd2, Aox1, Tnfrsf11b, Trim54, Ppp1r14a, C2cd4b, Nid2-ps16, Depp1, Ccl21, Sprr1b, Etv1, S100b, Pecam1, Rhbdd1, Pycr1, Dnase1, Ehf, Gsr,
Agpat2, Scn1b, Krt4, Catsperz, Bcat2, Adcy9, Tmem47, Lingo4, Tent5b, Calml5, LOC366772, Cytl1, Cirbp, Tmed3, Rab27b, Lyve1, Adam7, Pof1b, Glal, Tf, Emg1, Pdpk1, Emp1, Golph3, Azgp1,
Sf3b5, Krtdap, Sprr3, Lcnl, Abca8a, Cldn5, Susd2, C1qtnf7, C20h6orf15, Angptl1, Irx2, Tinagl1, Degs2, Nr4a1, Tfap2c, Rnf6, Thbd, Socs2, Psat1, Nr4a3, LOC686380, Pa2g4, Arg1, Hsd3b7, Klk1,
Paox, LOC259245, Scn7a, Sbsn, Lcn5, Hpx, Lrrc18, Akr1c3, Lbh, Prp2l2, Endou, Grhl3, Htr5b, Inmt, Mup4l1, LOC257642, Frg1, Fkbp11, Bpifb4, Cabs1, Ccl28, Plau, Mia, Fads2, Sox10,
Rab4a, Col17a1, Cavin2, Tgm3, Ccl9, Slurp1, Smpdl3b, Plp1, Sec11c, Adh1c, Dnajc3, Muc5ac, Egf, Tmprss11d, Hnrnph2, Dsg1, Crabp2, Rab3d, Csrp1, Elovl5, Gpt2, LOC100909970
